Organism: Homo sapiens
Source: Harmonizome dataset Tahoe Therapeutics Tahoe 100M Perturbation Atlas
Set type: drug perturbation
Association: gene-drug perturbation associations by differential expression of gene following drug perturbation
Measurement: gene expression by RNA-seq

Increased expression (100):
HSPA5, HSP90AB1, COL6A3, EEF2, PPP1R15A, CANX, HILPDA, COPA, GOLGA4, FAM13A, HDAC9, P4HA1, NDRG1, SQSTM1, KCNMA1, HELZ, HSPA9, CXCL8, COPB1, APP, ARIH1, DGKD, MYH9, TRA2A, CALU,
ZCCHC7, SLC2A3, CADM1, TTC3, HDLBP, HYCC1, DST, RAB7A, JUN, FNIP1, GNPDA1, SLC2A1, TNKS, EIF2AK3, HOOK2, P4HB, SUCO, HNRNPU, HNRNPA2B1, NOP58, GARS1, TRIO, VMP1, DDIT4, SPAG9,
RNMT, RBM39, MARCHF6, CEMIP, HIVEP2, EIF4A2, MSN, SEC23A, SEC31A, HSPA8, DTNA, NUP58, FTH1, ADM, SRP54, MAD1L1, FLNA, CLINT1, TFG, SUPT5H, HNRNPA1, NPM1, NEDD4L, INHBA, RLF,
LCORL, TPM3, CCDC9, RBPJ, TNNC1, IGF2BP3, SPTY2D1, HERC3, TAF1D, SETD5, WDR43, TMEM39A, MIMS1, ODF2, LAMB1, PTGS2, ATF3, ARF4, PAPOLA, EIF4G1, USP36, VEGFA, IFIT2, HNRNPDL, NAMPT

Decreased expression (100):
- GAPDH (glyceraldehyde-3-phosphate dehydrogenase)
- FTL (ferritin light chain)
- MT2A (metallothionein 2A)
- TMSB10 (thymosin beta 10)
- VIM (vimentin)
- RPLP1 (ribosomal protein lateral stalk subunit P1)
- RPS8 (ribosomal protein S8)
- RPL35A (ribosomal protein L35a)
- ENO1 (enolase 1)
- HSP90B1 (heat shock protein 90 beta family member 1)
- RPLP2 (ribosomal protein lateral stalk subunit P2)
- RPS6 (ribosomal protein S6)
- RPL28 (ribosomal protein L28)
- RPS19 (ribosomal protein S19)
- HLA-B (major histocompatibility complex, class I, B)
- TPM4 (tropomyosin 4)
- LGALS1 (galectin 1)
- RPL34 (ribosomal protein L34)
- TIMP1 (TIMP metallopeptidase inhibitor 1)
- LRRFIP1 (LRR binding FLII interacting protein 1)
- RPL12 (ribosomal protein L12)
- GLIS3 (GLIS family zinc finger 3)
- MT1X (metallothionein 1X)
- HSP90AA1 (heat shock protein 90 alpha family class A member 1)
- RPL36 (ribosomal protein L36)
- RPL37A (ribosomal protein L37a)
- RPS16 (ribosomal protein S16)
- RPL31 (ribosomal protein L31)
- PTMA (prothymosin alpha)
- SEC61G (SEC61 translocon subunit gamma)
- B2M (beta-2-microglobulin)
- S100A6 (S100 calcium binding protein A6)
- S100A10 (S100 calcium binding protein A10)
- RPL23 (ribosomal protein L23)
- RPL9 (ribosomal protein L9)
- RPS20 (ribosomal protein S20)
- TIMP3 (TIMP metallopeptidase inhibitor 3)
- TXNRD1 (thioredoxin reductase 1)
- SH3KBP1 (SH3 domain containing kinase binding protein 1)
- RPS3 (ribosomal protein S3)
- VCL (vinculin)
- LDHA (lactate dehydrogenase A)
- RPS23 (ribosomal protein S23)
- VDAC1 (voltage dependent anion channel 1)
- PKM (pyruvate kinase M1/2)
- RPL38 (ribosomal protein L38)
- OSMR (oncostatin M receptor)
- NAV2 (neuron navigator 2)
- ZBTB20 (zinc finger and BTB domain containing 20)
- KTN1 (kinectin 1)
- RPS14 (ribosomal protein S14)
- WWTR1 (WW domain containing transcription regulator 1)
- RPS29 (ribosomal protein S29)
- RPL32 (ribosomal protein L32)
- CBX3 (chromobox 3)
- PLOD2 (procollagen-lysine,2-oxoglutarate 5-dioxygenase 2)
- ACTN4 (actinin alpha 4)
- RPS24 (ribosomal protein S24)
- RPS27A (ribosomal protein S27a)
- RPL36A (ribosomal protein L36a)
- STK17A (serine/threonine kinase 17a)
- NFE2L2 (NFE2 like bZIP transcription factor 2)
- RPS27 (ribosomal protein S27)
- NIPBL (NIPBL cohesin loading factor)
- RPL37 (ribosomal protein L37)
- RPLP0 (ribosomal protein lateral stalk subunit P0)
- S100A9 (S100 calcium binding protein A9)
- NIBAN2 (niban apoptosis regulator 2)
- ATXN1 (ataxin 1)
- ITGA2 (integrin subunit alpha 2)
- TPT1 (tumor protein, translationally-controlled 1)
- TPI1 (triosephosphate isomerase 1)
- RPS17 (ribosomal protein S17)
- LMNA (lamin A/C)
- KLF7 (KLF transcription factor 7)
- RPS25 (ribosomal protein S25)
- PDE4D (phosphodiesterase 4D)
- UBA52 (ubiquitin A-52 residue ribosomal protein fusion product 1)
- TUBA1B (tubulin alpha 1b)
- LIMS1 (LIM zinc finger domain containing 1)
- LOC112694756 (uncharaterized LOC112694756)
- COXFA4 (cytochrome c oxidase associated subunit FA4)
- YWHAB (tyrosine 3-monooxygenase/tryptophan 5-monooxygenase activation protein beta)
- KPNB1 (karyopherin subunit beta 1)
- MAP4K4 (mitogen-activated protein kinase kinase kinase kinase 4)
- NAV1 (neuron navigator 1)
- ITGA3 (integrin subunit alpha 3)
- RPL30 (ribosomal protein L30)
- RPL27A (ribosomal protein L27a)
- SH3BGRL3 (SH3 domain binding glutamate rich protein like 3)
- TOMM7 (translocase of outer mitochondrial membrane 7)
- ENO2 (enolase 2)
- ARPC2 (actin related protein 2/3 complex subunit 2)
- NPC1 (NPC intracellular cholesterol transporter 1)
- RPL19 (ribosomal protein L19)
- HMGB1 (high mobility group box 1)
- RPS11 (ribosomal protein S11)
- EMP1 (epithelial membrane protein 1)
- TAX1BP1 (Tax1 binding protein 1)
- ANKRD12 (ankyrin repeat domain 12)

Gene list: Tirabrutinib (hydrochloride)_H4
Tirabrutinib (hydrochloride) perturbation in H4 cell line (Tahoe Therapeutics)
